Set: Tgf-Β Regulation Mirna Pancreatic GSE88759 1
Species: Homo sapiens
Database: Enrichr library RNAseq Automatic GEO Signatures Human
Study: GSE88759
Set type: genes differentially expressed between conditions of a GEO RNA-seq study

Up-regulated or higher (250):
NRG1, SERPINB13, FST, ANXA8, MXD1, PTPRK, STOM, GJB2, SERPINB5, NFKBIZ, PAG1, GZMB, TSC22D1, ANXA10, STON2, IKZF2, RP11-373A6.1, BMPR1B, JAG1, FUCA1, NKX1-2, DSE, FGFBP1, SACK1B, NEDD9,
LAMA3, TFPI2, SRGN, IDS, DSG3, ANKRD22, FUT8, TP63, TMEM154, PFKFB2, ADNP2, AJUBA, SCEL, SERPINB2, PKIB, RP11-275A14.1, DAB2, CCSER1, PTGER4, PTGFRN, TACSTD2, ETV6, MCC, FAT2, HIVEP2,
FMN1, DSC3, UBE2H, GRHL2, EPAS1, ANXA3, ITGB6, EFEMP1, PTPRB, AQP3, IGF1R, RAC2, DNAJA4, THBD, GPR87, CDH6, PUDP, FGFR2, PBX1, IGFBP5, IL7R, ZNF185, OCIAD2, CAPN2, GALNT3,
COL12A1, SESN3, USP31, GPC3, LRIG3, DAPP1, F3, LUZP2, PAX7, ADAM28, ZNF704, ERMP1, IRF6, ABHD17C, DCBLD2, SRGAP3, TIMP3, SNCA, LCP1, AGR2, IL18R1, ESRP1, PSG7, SERPINB3, ZNF614,
RGS4, EMP2, ATP8B1, LPAR5, MAGEA3, CD86, BMP2, SERPINB7, FOXA1, RAB38, CDC50B, EMP1, HDAC9, FRRS1, BBOX1, F11R, LAMC2, KCND3, TGFA, FKBP1A, DOCK5, PODXL, LAPTM5, WDR72, MPZL2,
GALNT12, SAMD12, CEACAMP10, FRMD6, SERPINE2, SNAI2, MYO1D, CFH, SOX21, PTK6, RDH10, CDK6, SLC1A3, ARHGDIB, GFOD1, PTPRE, SAMD9, DHRS9, PDZD2, TNFAIP3, HAS2, PTPRQ, RPL9P8, LINGO2, RND3,
TRBC2, ADAMTS1, CPA4, CDH11, CD109, PTGS2, FYB1, FERMT1, SEMA3A, IRAG2, CBLB, CEACAM6, IFI16, RASEF, CDK14, ANK3, SEL1L3, LPAR3, SETBP1, IL37, KLF12, DSG2, HBEGF, ABCA13, SLC44A3,
PLA2G4A, LITAF, SLC44A5, LPXN, DSP, PSG3, ST3GAL6, CD55, CHD2, CERS3, SPOCK1, ANO1, MTURN, CRYBG1, ANTXR2, AHR, MARK1, SLC12A6, KDM7A, SLC7A11, MAST4, RP11-574E24.3, PIK3C2G, UGT1A6, RNF144B,
MEIS2, MXRA5, CXCL11, MOB3B, CEACAM5, COL8A1, STC1, SDR16C5, MEST, ZNF544, CDH1, CLCA2, PPFIBP1, SLITRK6, IL33R, KRT6A, AKR1B10, FLI1, UGT1A10, CD24, IL1A, MTSS1, PTGES, PALMD, TLR4,
ADAMTS12, CEACAM1, ESM1, SPRR1B, FOXO1, DMP1, COL4A5, HIVEP1, COL17A1, PATJ, GABRQ, AC069513.1, EYA2, RP11-601H16.1, LY75, MAGEA12, CLCA4, CTNND1, PIWIL1, PSG11, RAPGEF5, ITGA2, ANTXR1, SLC22A3, ALDH1A3

Down-regulated or lower (250):
ABCC2, ACAT1, ADAMTS19, ADI1, AK6, ALKAL1, ANAPC16, ANGPTL2, ANK2, ANO5, ANXA4, ARHGAP26, ARL4C, ARRB1, AURKA, AXIN2, B3GALT5, BCAT1, BEND7, BICC1, BIRC3, BLTP3A, BLVRA, BMERB1, BMP4,
BMP7, BNIP3, BTBD6, C12orf75, C2CD2, C8orf88, CACNG6, CALB2, CAMK1D, CAVIN2, CCDC198, CCNB1, CDKN2A, CDKN3, CEMIP2, CENPV, CHCHD3, CHPT1, CHST3, CHSY3, CLDN2, CLMP, CLRN3, CLTC, COBL,
COCH, COL6A3, CPSF3, CXCR4, CYFIP2, CYTIP, DCDC2, DENND5A, DKK1, DKK3, DNAJC22, DPYSL2, DPYSL3, DRD1, EDAR, EDN1, ELOVL4, EML1, ENPP1, ENPP4, EPDR1, EPHA3, F2R, F8A3, FAM149A,
FAT3, FAT4, FBN1, FGF2, FOXL2NB, GAS2L3, GDA, GEMIN5, GLIS3, GNB4, GNG11, GNG4, GPD1L, GRB14, GTF2H2C_2, HAVCR1, HJURP, HLA-DPA1, HLA-DRA, HNF4A, HOXA13, HPGD, HSPA12A, HYLS1, IFNE,
IFNWP19, IGFBP1, IGFBP3, IGFBP7, ITPRID2, JADE1, JAM3, KCNQ3, KITLG, KLHL9, KPNA2, KPNB1, LAMA4, LARGE1, LBR, LGI2, LGR5, LMO4, LONRF2, LYZ, MAGED4B, MAK16, MAN1A1, ME2, MGARP,
MICU3, MMP7, MPDZ, MPP1, MSRB3, MTAP, MTMR4, MYBL1, MYH10, MYH15, MYLK, NCEH1, NEU3, NIBAN1, NLN, NMT2, NOL10, NPNT, NR5A2, NT5C3B, NT5DC3, ODC1, ONECUT2, OSBPL6, PAPPA,
PAPSS2, PCBD1, PCOLCE2, PIK3AP1, PLAAT3, PLAC8, PLCB4, PLCH1, PLK2, PLS1, PNMA2, PPFIBP2, PPM1B, PRAME, PREPL, PRKAA2, PRKD1, PROCR, PROS1, PRR11, PRR5L, PRSS23, PRTG, PSAT1, PUM3,
R3HDML, RAB31, RACGAP1, RALB, RASGRF2, RCAN1, RETREG1, RHNO1, RHOU, RIC8B, RIPK4, RNF128, RP11-673D15.8, RPL9, RPS3A, RPS7, S100A4, SFMBT2, SGPP2, SHISA2, SLAIN1, SLC15A1, SLC1A1, SLC38A4, SLC39A14,
SLC3A1, SLC41A2, SLC4A4, SLFN11, SMAGP, SMARCE1, SMURF2, SNTB1, SORL1, SPAG5, SPART, SPRY1, ST18, STAMBPL1, STC2, STX2, SYNE1, TBX18, TBXAS1, TCF4, TENM3, TEX2, TGFBR3, THBS2, TM4SF1,
TM4SF18, TMEM97, TNFRSF11A, TRAPPC4, TRIM36, TRNP1, TRPC1, TSPAN8, TUBA1A, TUBB6, TUBB8P1, TUSC3, TXNRD1, UBASH3B, UNC13B, UPK1B, USH1C, USP13, USP47, VCAN, VDAC1, VIM, VNN1, VNN2, ZEB1
